# Panobinostat U266 4hr-10nM GSE56623

Organism: Homo sapiens
Source: Enrichr library RNA-Seq Disease Gene and Drug Signatures from GEO
Set type: genes differentially expressed between conditions of a GEO RNA-seq study
Resource: http://www.ncbi.nlm.nih.gov/geo/

Up-regulated or higher (498):
AZIN1, ELOF1, CSNK2A2, ATP2A2, IGHE, SCRN1, IGSF8, MLEC, PGK1, RAB8B, DNAJC5, SMG1, SUPT6H, CNOT8, PCYOX1, ELOVL5, BICD2, PPM1G, CYCS, PDE4DIP, NOMO1, API5, HSPD1, GRB2, CHD4,
HSP90AB1, GTF2F1, ONECUT2, EAF1, EHD3, GM2A, CEBPZ, SPAG9, POU2F2, NCOA4, PDIA6, ATP5MC3, RPL3, F11R, SLC25A44, PRKACA, GIT1, CHP1, ADAR, PSAP, MTPN, MADD, PBXIP1, PPP1R15B, MPZL1,
CEMIP2, COPA, KIAA0040, WASF2, ACTN4, GANAB, MSN, TMF1, PTPN1, HNRNPC, CTR9, CRAMP1, GEMIN5, NOLC1, EIF4A3, MT-ND2, HSPA5, EIF3A, PRKCI, ATOSB, PNP, LRRC59, BCORL1, ST8SIA4, SLC1A4,
GSPT1, STRBP, SORT1, STK17A, CALR, ORMDL3, SDHA, TRAFD1, DDOST, SLC31A1, EDEM3, PLA2G15, MAP3K7, GMCL1, GLE1, CNOT1, PABPC4, HSPA1B, EIF3B, PAPSS1, VCL, MAN1A2, PPP1R2, KDSR, KLHDC10,
PSMD2, SOD2, LIMD1, ARL6IP1, IGF2R, LCP1, EIF4H, PPA1, CD46, CAB39, ACTG1, RPL4, JOSD1, H1-2, FDFT1, PRRC2C, LAPTM4A, CHD8, DDX24, GPATCH11, EEF2, SYT11, WDR3, NR6A1, STAU1,
IREB2, BMF, SAMD4B, STK17B, USP38, SRP54, CLPTM1L, MT-ND4L, ERN1, PLEKHO2, FH, DCC, PPP1CC, HERPUD1, ETV3, SLC23A2, CCDC47, PLEKHB2, GCN1, GOPC, HK1, KHDRBS1, PCYT1A, STIM1, MBD1,
NT5C3A, PSMD1, ATXN1L, HS2ST1, ARF1, CRY2, ATP13A3, BAZ2A, MACF1, SCYL2, TANC1, ETV5, FXR1, ADD1, ATP6V0D1, ARHGAP30, PRDX1, ACLY, CCDC88A, RPN2, WDR26, ATP5F1B, SMARCA4, BLTP2, KLHL7,
FAM117A, MYH9, CACUL1, HADHA, NUP98, DNAJB11, SNAP29, MT-CO1, UBE2H, CDC50A, CORO1C, RANBP2, EIF4EBP2, MRFAP1, COPS2, STK4, AGFG2, GALNT2, SUPT4H1, PEA15, STARD7, DST, DDB1, LPIN1, GLDC,
LAMP2, GLRX, HSPH1, ISG20L2, DDX46, MT-ND6, SETX, GNAI2, SLC39A6, RCN2, PKM, ATP6V1A, SMARCA2, COPB2, SMAP2, TSPY1, PPP6C, NOTCH2, GNL3, MEGF9, VMP1, GNAS, ATP2C1, SQLE, SNN,
FOXN3, PKP2, GNS, CANX, NIPAL3, UBR7, MBNL1, OAZ1, TPR, HADHB, EIF4B, GRN, GDI2, IDH1, AP3D1, ATP6V1G1, MAP2K1, NONO, SEL1L, PI4K2A, IDH3A, TEX2, EIF5B, CYTH1, MFAP1,
CPNE3, ATP6V1C1, TGOLN2, RAB6A, CDKN1A, BCAP31, ST13, DNAJC10, SRPK2, IK, TOR1AIP2, B2M, AP1G1, TM9SF2, PCM1, SECISBP2L, BMP6, SETD3, ETF1, HNRNPUL2-BSCL2, PER1, SELENOI, AHNAK, TFIP11, PRKDC,
ATP8B2, LDHA, PTTG1IP, HNRNPA2B1, NRDC, SAR1A, CCSAP, RNF114, MCL1, PJA2, CTSB, CTSA, OGA, HERC1, OGFOD1, MT-ND1, MT-ATP6, INPP4A, TCP1, NOMO2, DYNLL2, TPM3, SYVN1, USP9X, AKIRIN1,
SF3B2, LAMP1, EEF1A1, SNX30, HYCC2, KLHL24, TOX4, ERICH3, TUFT1, NCOA3, SF3B1, GTF3C1, PLXNA4, COPB1, TPP1, OS9, NAP1L4, PLEKHA8, ELOVL4, ARID4B, APAF1, YKT6, PEG10, NEU1, EPB41,
RAB11FIP1, CCT8, CLSTN1, JPT1, MT-ND5, NXF1, SF3A3, NAP1L1, ABHD2, NFE2L3, SUPT5H, STIP1, TIMP2, ARF3, TXNIP, IGHV1-2, RAB10, RETREG3, ARID3B, CALM1, GAPVD1, MIA3, TFRC, LITAF, ZER1,
TKT, LAP3, NIPA2, PTDSS1, RAP1B, STAT3, G3BP1, HSPA8, HYCC1, BPNT2, SSR3, SEC16A, COX7A2L, H3-3B, SERP1, ZDHHC3, TOP1, LRPPRC, H1-10, POLR2B, RUBCN, SPRING1, CDC42EP3, SPTAN1, RNF13,
CALU, HSP90AA1, CACYBP, TPRG1L, ARHGAP35, SPTBN1, FYTTD1, FBXO33, SLC25A3, ANKHD1, HSP90B1, RTF1, MAP1LC3B, CBX3, ATP6V1E1, RAB7A, EFCAB14, DNAJC8, NAMPT, ESYT1, LTA4H, BCL2L11, MAP4, GDE1, LTBP1,
TSPY8, MGAT2, NHERF1, ADAM10, SEC61A1, CNDP2, EHD1, SPTY2D1, EPRS1, DYNC1H1, MFN2, AFTPH, SLC30A1, SMARCA5, SLBP, PDPK1, EEF1G, EPG5, NOL6, SLU7, CPD, CCPG1, YPEL5, UGCG, CNN2,
TOMM70, KIDINS220, ASF1B, PIP5K1A, HLA-E, STAT1, VASP, KIF21B, TMCO1, PDIA4, HSPA4, P4HB, FBXW7, RNF40, ATP6V0A1, TRIM25, DYNLL1, FRMD8, TOMM20, EIF2AK1, MAPKAPK2, FLNA, POLE3, TMEM248, MYADM,
EFNA3, KCTD10, ICE1, ARHGEF2, PSME3, SNRNP200, AHCTF1, ANKRD13A, EEIG1, RAPGEF2, HIPK1, SHOC2, MAN2A1, SELENOS, PTCH1, TMED2, ARPC5, PRKCSH, EIF2S3, SNX1, BZW1, KIAA2013, NPTN, GSKIP, FAM111B,
PABPC1, VPS35, SND1, UAP1, PBX1, IPO7, HYOU1, MCFD2, ZNF791, NPM1, ATG2B, SGTA, MKRN1, CCT3, YWHAG, TMEM245, LASP1, SBNO1, ERGIC1, GOLM2, EZR, IDI1, MKNK2

Down-regulated or lower (498):
MAP3K2, REEP3, SKA2, PLK1, TRA2B, EIF4E, PPP1CB, DDX6, GOLPH3, CCL3L3, SRSF4, RPS17, PPIL1, PTPA, HMGB2, TMEM87A, SSR4, SRPRB, RPL19, ARPP19, OTUD1, KANK1, IGHA2, EIF5A, VBP1,
NME2, RPL27A, MB21D2, YWHAE, RPL10A, TNS3, RPL6, TMBIM6, LMNB1, PPP2R1A, MTHFD2, TLNRD1, SH2B2, RPS16, ZNF689, TSPY4, TRMT112, MRPS18B, EEF1B2, SERF2, SLC71A1, ZNF410, DPP8, TOR3A, PNRC2,
VCP, NUCLEOLIN, CDKN1B, NDUFA6, SZRD1, CDT1, OST4, TMPO, ZC3H4, RBMX, LSM12, MAP2K7, HNRNPU, COPS3, DCAF1, ADORA2A, ATF4, RPL29, STAG2, MEF2D, SRRM2, PTGES3, YBX1, ALYREF, MBD3,
RPS2, HMG20A, NR1H2, RPS18, ATIC, CADM1, FTH1, PCIF1, RAD23A, BANF1, FEM1A, DOLPP1, EIF4A1, HMGN2, ZFP36L2, EIF5, RBM23, SH3PXD2A, TAF7, SMARCB1, TASOR, RAN, IGLC1, PHF19, PALM2AKAP2,
ADNP, MAPK1IP1L, PTMA, ZNF24, PXDN, IGLV2-8, ATXN2L, TXNDC5, AKT1S1, RPL13, MCM7, UBC, EIF2S2, HNRNPA1, INTS7, RPL38, TUBA1C, RPL15, ARF6, E2F6, SQSTM1, CCND2, NCOA5, RPL36, SRSF7,
RPS11, S100PBP, ARHGAP31, CCT5, TARS1, ENO1, RPS10, RPL37A, ST6GAL1, CASC3, USP22, PBRM1, PFN1, XPOT, SRSF5, RPS27, SHMT2, UBE2Z, GAPDH, PRR5, CNOT9, NLRP11, RPL10, SHC1, TUBGCP3,
CTBP1, RPL37, TRIB1, SUV39H1, SLC7A1, RAVER1, EIF1, XBP1, S1PR2, C6orf62, COX4I1, PCBP1, VOPP1, RPS8, LAMTOR1, IGLL5, TOE1, SYNGR2, KCNA3, SUMO3, LRRK1, CHTF8, KCNK1, IL6ST, SRCAP,
RPLP2, UBB, TUBB, UBA52, MT-ND3, MTMR1, PCNA, FNDC3B, SLC25A6, UBE2QL1, RPL23A, LRRC14B, ZFP91, ATL3, RPL11, DDX5, IMP3, MRPL3, GNPDA1, SPOP, RPL39, GNE, IRF2BP2, CABLES1, TIMM44,
HOMER3, ARHGDIA, RPS3, ZCCHC3, FAM168B, PSMB4, RPL27, DDX21, PTBP1, DNAJA1, PSMB5, UBE2J1, MORF4L1, TRBC1, RPLP0, KDELR1, JADE1, DAZAP2, COX8A, UHRF1, GYPC, SEPHS1, ATP5F1E, CCNA2, RPL18,
SEC14L1, MRPL49, RBM39, SF3A1, CGGBP1, SNRPD1, EIF4G1, RPSA, ZNF367, ATE1, TUBA1B, NFYC, AURKA, ECPAS, RPL30, PSMA4, IL6R, RBM22, RAD21, FBXL3, CSDE1, RPS29, LTAP1, DCTN4, TBL1XR1,
CCL3L1, SDC1, NDUFV2, KAT5, RPS20, SCAF8, ELL2, MYCL, TMEM168, SRSF1, IGKJ1, MRPL34, RPL32, RPL31, SHCBP1, MRPL27, NUP62, ZBTB21, TEC, MT-CO3, CCNB1, SRSF6, CYTIP, CDC20, RPL18A,
LUC7L2, RHOH, COX7C, SUMO2, ARID5A, BUB3, TIPRL, SLC3A2, MTDH, POLDIP3, MMADHC, WDR82, IGKC, SETDB1, IGKV3-20, NUP205, GTF3C2, YEATS4, PRDM5, PRKD3, INHBE, RPS27A, MAPRE1, PPP1R16B, OTUD5,
QPCT, CAPZA2, DDX39A, NRROS, BIRC3, DUSP3, RPS21, MARCKS, SLC20A1, PUM2, FTL, LAX1, SELPLG, TPT1, NME1, GNA13, CCNB2, SUPT16H, HNRNPF, CSNK2A1, CPEB4, PIGW, YJU2, SEH1L, COA7,
JCHAIN, AMACR, GPX4, CD180, RSL24D1, POU2AF1, SRSF2, ANP32E, VPS4B, CTPS1, TMEM209, RORA, SLAMF7, NUP153, RPS23, RALGPS2, MSH6, BCL2L1, PPP1CA, DDX17, PRDX3, CCND1, PSAT1, RPS28P7, RPL34,
PPP1R8, NUP210, MCMBP, PPRC1, MOB1A, PSMD7, CLEC7A, LMNB2, DUS3L, MAT2A, EIF4G2, RPS14, TNFRSF17, OAS2, CCR2, EDNRB, RPS3A, HNRNPL, PPIA, SFPQ, MRPS2, RPL28, RPL41, UBE2D3, TNPO3,
RPS5, TYMS, RPS19, RRM2, THUMPD3, MIF, HNRNPK, PHACTR1, YWHAZ, ALDOA, DERL1, PCBP2, GLCCI1, CXCR4, ATL2, RPL23AP42, CTCF, BTF3, CAPZA1, WDR33, PSMA7, INTS14, PRDM1, ANP32B, MDM2,
ACTL6A, HCFC1, CALM2, TSLIG3B, YWHAH, NUCKS1, IRF4, CSE1L, TNPO1, MCM2, ASXL1, CMPK1, POGK, CD28, CIRBP, GTF2A1, AQP3, RASGRP3, H2AZ1, UCK2, CHRAC1, HNRNPAB, SMARCD1, TRIB3, CHTOP,
KPNB1, FAM174C, MAPK6, PIM2, RAD23B, RPS12, RPL8, HIPK3, KAT7, KCNA2, CAD, MGAT3, KEAP1, MEPCE, NBN, MDFIC, ZNF511, ANKRD40, RCC1, U2AF2, EIF2A, PI4KB, DKC1, RAC1, PRRC2A,
TENT5C, RPLP1, CD48, CDK4, FAM217B, CFLAR, RPL35A, RPS7, FUS, NFE2L1, VPS37B, SF3A2, BTG2, SLC38A2, BLOC1S5-TXNDC5, CPSF7, ANAPC13, PPP4R3A, RPS15, PUF60, RAB36, PRMT1, ATF5, NDUFS2, CNBP,
MT-CO2, BCLAF1, E2F2, RPS28, RPL13A, KLF6, SET, WIPF1, SUB1, CFL1, ACTB, SYNCRIP, PPIF, SLC25A5, CXXC5, TCF3, RPL35, COIL, ZBTB38, MAZ, RPS13, RPS25, RPS6

Study: GSE56623
